Gene list: CRCGN014_HEPG2_24H:O01
Species: Homo sapiens
Database: Harmonizome dataset Carcinogenome Chemical Perturbation Carcinogenicity Signatures
Description: TCDD-dioxin 0.05 um perturbation at 24 h in HEPG2 (Carcinogenome)
Set type: small molecule perturbation
Association: gene-small molecule perturbation associations by differential expression of gene following small molecule perturbation
Measurement: gene expression by L1000 assay

Increased expression (77):
PPARG, PLS1, GPER1, LCN2, ABHD6, GATA3, MAP7, TIAM1, GNAI1, GSTZ1, FZD7, PNKP, INPP4B, JADE2, EGF, C2CD2, ADGRE5, PTGS2, HMOX1, ABCC5, HERC6, ADRB2, CCNF, CSK, MOK,
E2F2, H2BC12, RPP38, CIAO3, PHKG2, FPGS, PEX11A, MAPKAPK5, PSMB8, CARMIL1, ID2, IKZF1, TXNRD1, IL23A, CYTH1, SFTPB, PPP4R3B, MVP, TBP, MMP3, FLVCR2, PIK3R3, LIPC, FBXO31, CYP7B1,
DDX42, PNPLA4, KDM5A, FLNB, TNIP1, STK16, PHKA1, CH25H, RSU1, PTTG1IP, GTPBP6, CYP1A1, RHBG, CRY2, CCKBR, GAS2, LIN7A, CEBPD, UPK3A, IRS1, CAB39, HAS2, CRYZ, TIMM22, SLC27A3,
P4HA2, DHDDS

Decreased expression (50):
LDHD, ZDHHC6, KDM3A, DUSP6, TRIB3, PCNA, DNAJA3, MTHFD2, PCCB, NUP85, POLR2I, C2CD5, TM9SF3, FAIM, TARBP1, LAP3, TLCD3A, CD320, PPP2R3C, CNDP2, MRPS2, SLC7A5, SNX11, COG7, TOMM34,
PGM1, RGS2, ST6GALNAC2, ARID5B, ITFG1, FAM3C, ZNF586, CTNND1, FMR1, CDHR1, ARAP3, CCDC85B, ISOC1, TLR4, AURKB, HSD17B11, CYBC1, CEP170B, TTLL12, IARS2, IDH1, POMK, REEP5, TMEM184B, HLTF
